Gene set: ulcerative colitis DOID-8577 human GSE11223 sample 588
Species: Homo sapiens
Database: Enrichr library Disease Perturbations from GEO
Study: GSE11223
Set type: genes differentially expressed in disease samples or models against controls
Resource: http://www.ncbi.nlm.nih.gov/geo/

Up-regulated or higher (264):
ABCG4, ACER3, ACVR2A, ADAMTS6, AGT, AIM2, ALG14, AMPD1, ANGPT2, ANGPTL4, ANKAR, ANKRD37, APOBEC3A, APOBEC3D, AQP12A, ARGLU1, ARHGAP4, ASNS, ASPN, ATP6AP1L, AXDND1, BAMBI, BEND5, C15orf32, C1orf87,
C22orf23, C3AR1, C4BPB, C4orf36, CA5A, CAMP, CAPN8, CATSPER1, CBR1, CCDC62, CCDC68, CCDC87, CCNJL, CCNO, CD34, CD48, CDO1, CDR1, CELA3B, CFI, CGREF1, CIMAP1D, CNTFR, COCH, CROCCP3,
CSPG4P1Y, CSTB, CTSV, CXCL8, CXCR4, CXXC4, CYP2A7P1, CYP2C19, CYP2C9, DAO, DCAF12L1, DCDC1, DCT, DHDH, DHRS7C, DIO3OS, DMKN, DNMT3L, DZIP1L, EFNA1, EGLN3, ELP5, ERAP1, ERLN, FABP6,
FAM124B, FAM169A, FAM177A1, FAM187A, FAT2, FAU, FCGR1BP, FCN2, FCRL5, FGF17, FGL2, FLRT3, FLVCR1-DT, FMOD, FST, FTHL17, GABRA5, GATM, GIMAP2, GIMAP5, GIMAP7, GNG11, GP9, GRM7, GSTT1,
H2AC8, H2BC14, H2BC4, H4C13, H4C2, H4C4, HERC4, HLA-DRB5, HOMER3, HSD17B2, HSF2BP, ICAM2, IGFBP2, IHO1, IL13RA2, IL18R1, IL1R2, IL7, INPP5D, ITLN2, KAAG1, KANSL1-AS1, KBTBD6, KCNJ3, KLK12,
KRT6B, LACTB2, LAMC2, LEF1, LILRA3, LILRB5, LILRP2, LINC00892, LINC01015, LINC01588, LOC100131826, LOC100506667, LOC389831, LPAR3, LRP4, LRRC4, LRRN1, LSMEM1, LTBP1, MAPKAPK5-AS1, MARK3, MED31, MEIS2, MIP, MIR4435-2HG,
MMP1, MMP3, MOGAT2, MPZL3, MS4A15, MS4A4A, NABP1, NDUFA1, NDUFA11, NDUFB3, NLN, NPTX2, NQO1, NRG2, NUDT11, NUDT12, NWD2, OLFM4, OVCH1-AS1, P3H2, PARP11, PC, PCDHB5, PCSK1, PCSK2,
PDCD5, PEG3, PFDN4, PITX2, PLAC8, PLOD2, PODNL1, POSTN, PPP1R12B, PRAMEF10, PRAP1, PRDM9, PRG4, PROM1, PRSS2, PSAT1, PTCD2, PTGDS, RAB21, RALGPS2, RASAL3, RBP7, REG3A, RELB, RNASE8,
RNF103, RPL23AP32, RPL23AP53, RPL29, RPL29P2, RPL37A, RPS28, RPS5, RUNX2, S100A13, S100Z, SCIMP, SEC31B, SEC61G, SERPINB5, SLC23A3, SLC39A4, SLC51A, SLC9A3-OT1, SLIRP, SMC2, SMIM10, SMIM8, SMO, SPAM1,
SPANXD, STARD8, STAT6, SUPT3H, SYN2, TASL, TBX1, TBX15, TDRP, TEX47, TFF1, TFPI2, TGFBI, TIMM21, TM4SF1, TMEM132A, TNFRSF10A-DT, TRAPPC3L, TRIM66, TTC21A, TYRP1, UBE2Q2P16, UGT2B15, UGT2B17, UQCC2,
UTP15, WDR76, YIPF4, ZBTB49, ZFAND2A, ZFP69B, ZNF175, ZNF257, ZNF439, ZNF45, ZNF483, ZNF484, ZNF605, ZP2

Down-regulated or lower (336):
AAMP, ACSF2, ACTB, ADAMDEC1, ADAP1, AEN, AGPAT2, AKT1, ALAS1, ALDOA, ANKRD13C, APOBEC3F, APOBR, ARAF, ARHGAP27, ARTN, ATAD3C, ATOH1, ATP10B, ATP1B4, AVP, BAALC, BBC3, BHLHE23, BMP8A,
BRD4, C1D, C20orf203, CA1, CAB39L, CACNA1E, CACNA1I, CARMN, CASKIN1, CCDC102B, CCDC6, CCDC66, CCL8, CCND2, CDC42EP5, CDH24, CDX1, CDX2, CEBPA, CELA2A, CHKB, CHRM3, CLDN19, CMIP, CNN2,
COL8A2, COX6A2, CPNE2, CPSF1, CRACDL, CRHR2, CTAGE15, DACT2, DCAF15, DCLRE1B, DDAH1, DHRS11, DLGAP3, DNALI1, DNM1P35, DOCK6, DPP10-AS1, DUSP8, EDAR, EHF, ELMO3, EPHB3, EPN3, ERAP2, ETF1,
FAM193B, FAM228A, FBRSL1, FBXL8, FCER2, FHIT, FKSG29, FLJ22184, FMNL1, FOXB1, FTCDNL1, GALP, GALR3, GAS6, GBA2, GBP1, GBP3, GBP4, GFRA4, GLDN, GLI4, GLIPR2, GNAT1, GNB2, GPR150,
GPR78, GPS2, GRIN1, GRIN2D, GTPBP6, GULP1, HAGHL, HAPLN1, HAPLN2, HCN2, HCN4, HDGFL2, HES7, HLA-B, HLA-H, HOXA10, HOXA3, HOXD10, HPCAL4, HRAS, HSPA1A, ID1, IFITM5, IGHV3-30, IGKV3-20,
IL2RA, INAFM1, INPP1, INSR, ITGA3, KCNE3, KIAA2012, KLF16, KRABD1, LBX1, LCE1D, LCE5A, LEFTY1, LGALS2, LGALS9C, LGR4, LHX1, LIAT1, LINC00261, LINC00304, LINC00957, LINC02897, LINC03156, LMF1, LMNTD2,
LMTK2, LOC100288860, LOC100505912, LOC100996291, LOC101929122, LOC439951, LOC440461, LPL, LPXN, MAFA, MAPK3, MARVELD3, MAST1, MCF2L-AS1, MED19, MEX3D, MFSD6L, MGAT4B, MGC39584, MGC70870, MIF-AS1, MIR4453HG, MISP, MLEC, MLXIP,
MLYCD, MMD, MRFAP1, MST1, MT1B, MT1F, MT1M, MT1X, MT2A, MUC1, MUC4, MYCNOS, MYH9, MYO7B, MYOM2, MYPOP, NAA60, NADK, NEU4, NEUROG1, NEUROG3, NFYC-AS1, NIBAN2, NKX2-8, NOTCH1,
NOX1, NPAS3, NPBWR1, NPY1R, NR0B1, NR2F6, NTS, PACSIN2, PARD6G, PARP10, PAX8-AS1, PCDH12, PCSK1N, PCSK9, PER1, PGAM2, PHOX2A, PIGR, PIP5K1C, PLA2G2A, PLCB3, PLCE1-AS2, PLEKHA4, PLXNB2, PNLIPRP2,
POGLUT3, POU3F3, PPARGC1B, PPP1R11, PPP1R12A, PPP1R14A, PPP1R1B, PRKAB1, PRKAG2-AS1, PRKX, PRR15, PRR5, PRSS56, PSD4, QARS, RAB25, RAB40C, RAD51-AS1, RAP1GAP, RAPGEFL1, RAVER1, RBM12, RETNLB, RGS9, RNF150,
RNF186, ROBO3, ROCK2, RPL39L, RTKN, SACK1E, SAMD5, SAMHD1, SBF1, SCNN1A, SCUBE2, SDCBP, SELENBP1, SEMA4G, SERTAD4, SESTD1, SH3BGRL2, SH3GLB2, SIK1, SLC1A3, SLC1A5, SLC26A1, SLC28A2, SLC34A3, SLC44A4,
SLC45A4, SLURP1, SMARCAD1, SMARCB1, SMG1P5, SNORA78, SOX1, SOX18, SPESP1, SPINK1, SPINK5, SPMIP3, SPMIP8, SPPL2B, SPRY2, SST, ST6GALNAC6, STK11, STX17-AS1, SUMO1P1, SURF6, SYCE1L, SYNC, SYNGR4, SYNM,
TCF21, TLE2, TLE5, TMC4, TMED10P1, TMEM191B, TMPRSS2, TPGS1, TPPP3, TPSB2, TPSG1, TRAK2, TRIB1, TRIM35, TTC23L, TUSC3, UBE2M, UNC119, VPS18, WNK2, WNT6, XIST, XKR4, XYLT2, ZBTB16,
ZC3H18, ZCCHC13, ZFPM1, ZNF205, ZNF304, ZNF341, ZNF579, ZNF76, ZNF787, ZSCAN10, ZSCAN21
